# White Matter Coexpressed Gene Module PMID17101986

Organism: Homo sapiens
Source: Enrichr library HDSigDB Human 2021
Set type: gene signatures collected for Huntington's disease research
Resource: https://www.hdinhd.org/

Genes (48):
APOD ARAP2 CAPN3 CDH19 CLDND1 CNP COL4A5 COL9A3 CRYAB DAAM2 DCX DOCK1 DUSP8 DYNC1I2 EFHD1 EFS ENPP2 EVI2A FGF1 FOLH1 FOLH1B FRMD4B GAB2 GAB4 GCLC
GPR37 GPRC5B HSPA2 LAMP2 MAG MAL MOG MYRF OLIG2 PADI2 PIP4K2A PLAAT3 PLLP PLP1 PRKCI PTP4A2 RDX SEL1L2 SLC6A12 TMEM63A UGT8 ZCCHC24 ZEB2

Study: PMID:17101986
